Gene set: GSE146982 0 V 5 METFORMIN HUMAN
Species: Homo sapiens
Database: Enrichr library RummaGEO DrugPerturbations 2025
Study: GSE146982
Set type: genes differentially expressed after treatment with a drug or compound
Resource: https://rummageo.com/

Up-regulated or higher (14):
- GPR22 (G protein-coupled receptor 22)
- HBG1 (hemoglobin subunit gamma 1)
- SLC43A3 (solute carrier family 43 member 3)
- STXBP6 (syntaxin binding protein 6)
- TNFRSF11B (TNF receptor superfamily member 11b)
- GPD1 (glycerol-3-phosphate dehydrogenase 1)
- CSF2 (colony stimulating factor 2)
- CXCL6 (C-X-C motif chemokine ligand 6)
- COLEC10 (collectin subfamily member 10)
- BRINP1 (BMP/retinoic acid inducible neural specific 1)
- MRM1 (mitochondrial rRNA methyltransferase 1)
- HTR6 (5-hydroxytryptamine receptor 6)
- SYTL3 (synaptotagmin like 3)
- SORCS2 (sortilin related VPS10 domain containing receptor 2)

Down-regulated or lower (36):
XIRP1, MAP1LC3B, KRT15, BCL11B, SACK1B, KCNK13, TINAGL1, OTULINL, PLCXD2, IZUMO1, MYO1D, PXYLP1, VENTX, LAMB3, LAPTM5, MYL7, TTC9, HOXB6, TIE1, ENPP1, GABRA1, PKIB, CDK15, GATA6, ANXA8L1,
NTN4, GALNT3, GPR15, HNRNPLL, STMN3, BSPRY, ZMAT4, SH3PXD2A, NANOS2, MOGAT3, DMRT3
